# Genes Down-Regulated In Expression In Striatum Of P62 KO; R6/2 HD Mice Vs P62 KO Mice GSE62210

Organism: Homo sapiens
Source: Enrichr library HDSigDB Human 2021
Set type: gene signatures collected for Huntington's disease research
Resource: https://www.hdinhd.org/

Genes (250):
AADAC, ABI3BP, ACE, ACE3P, ACTN2, ACVR1C, ACVRL1, ADAMTS3, ADCY5, ADORA2A, ADRA2B, ADRA2C, AGFG2, AGO4, AKAP9, ANO3, AP1S1, ARG2, ARHGAP10, ARHGAP33, ARPP19, ATF6, ATP2B1, B3GNT2, CA11,
CA12, CABP1, CACNA2D3, CACNB3, CACNG4, CAMK2N1, CAMK4, CAMKK2, CAMKV, CCKBR, CCM2, CCR6, CD4, CD72, CHI3L1, CHRM3, CHRM4, CLSPN, CNR1, CNTNAP3, CNTNAP3B, CNTNAP3C, COCH, CPLX2, CPNE9,
CRIP2, CTXN1, DAGLA, DDIT4L, DDN, DGAT2L6, DHCR24, DHRS3, DIO2, DLGAP3, DRC11, DRD1, DRD2, DUSP14, EDC4, EGR2, EGR3, ELAPOR1, EPYC, FA2H, FBXL16, FCHO1, FOXO1, GABRD, GALNT17,
GAREM1, GASK1B, GIT1, GP1BB, GPD1, GPR12, GPR139, GPR26, GPR52, GPR6, GPR83, GPRIN3, GPX6, GRM1, GRM4, GSG1L, HBEGF, HIPK4, HOMER1, HPCA, HRAS, HRH3, HTR1B, HTR1D, HTR2A,
IGFBP4, IGFBP6, IGSF21, IL33, INF2, INHBA, INPP5J, INSIG1, INSYN1, IQGAP2, ITGA5, ITGA9, ITPKA, ITPR1, IVNS1ABP, JCAD, KCNAB1, KCNH3, KCNH4, KCNIP2, KCNJ4, KCNK2, KCNS2, KCTD17, KIF17,
KLK6, KRT9, KRTAP10-1, KRTAP10-10, KRTAP10-11, KRTAP10-12, KRTAP10-2, KRTAP10-3, KRTAP10-4, KRTAP10-5, KRTAP10-6, KRTAP10-8, KRTAP10-9, LDLRAD4, LINGO3, LMO2, LPCAT4, LRRC10B, LRRK2, LYNX1, LYNX1-SLURP2, LZTS3, MAPK4, MAS1, MGAT5B,
MIR483, MSMO1, MYL4, MYO3B, NEFM, NETO2, NGEF, NPAS2, NPTX2, NRN1L, OBSCN, OPRD1, OPRK1, PDE10A, PDE1B, PDP1, PDZD2, PENK, PHEX, PITPNM2, PITPNM3, PLK5, PLXDC1, PLXND1, PMEPA1,
PMP22, PPP1R16B, PPP1R1A, PPP1R1B, PPP4R4, PRADC1, PRIMA1, PSD, PTPN5, PTPN7, PTPRVP, RAMP3, RASD2, RASGEF1B, RASGEF1C, RASGRP2, RASL10A, RASL11B, RBP4, REM2, RGS11, RGS14, RGS4, RGS9, RHOBTB2,
RIN1, RNF112, RPS6KA5, RXRG, RYR1, SCN4B, SEC14L1, SECTM1, SEMA7A, SEPTIN5, SERPINB1, SH2D5, SH3RF2, SHANK3, SLC16A6, SLC8A2, SLC9A5, SPATA2L, SPEF2, SSX1, SSX2, SSX2B, SSX3, SSX4, SSX4B,
SSX5, SSX6P, SSX7, SSX8P, SSX9P, ST8SIA2, ST8SIA3, STARD10, STRN, SYNDIG1L, SYNGAP1, SYT12, TBC1D8, TEDDM1, TESC, THEM6, TMEM121B, TMOD1, TPM1, TRAIP, TRAV14DV4, TRAV19, TRPC6, ZFYVE28, ZSWIM6

Study: GSE62210
